Screen: Positive regulators of density-dependent cell cycle arrest in EpH4
Species: Mus musculus
Database: BioGRID ORCS
Description: Authors screened for genes whose KO resulted in proliferation despite high cell density, suggesting the gene normally contributes to density-dependent cell cycle arrest
Cells: EpH4 (breast epithelium)
Setup: Timecourse, 28 Days
Phenotype: cell cycle progression
Library: GECKO v2 (mouse) (CRISPRn, knockout, Cas9)
Format: Pool, phenotype screen
Genes scored: 22619
Analysis: MaGeCK
Hit criterion: Score.3 (FDR) < 0.25
Study: Fomicheva M (2020), PMID 33185187

Hits (4):
- Nf2 (neurofibromin 2): MaGeCK Score 8.04e-10
- Rock2 (Rho-associated coiled-coil containing protein kinase 2): MaGeCK Score 2.52e-07
- Ube2m (ubiquitin-conjugating enzyme E2M): MaGeCK Score 6.32e-07
- Traf3 (TNF receptor-associated factor 3): MaGeCK Score 1.95e-06
